Organism: Homo sapiens
Source: Enrichr library Microbe Perturbations from GEO
Set type: genes differentially expressed after infection
Resource: http://www.ncbi.nlm.nih.gov/geo/

Up-regulated or higher (264):
COXFA4, TXNDC5, ISG20, EPSTI1, COX5A, RNASE2, NDUFB7, ALPL, TRAM1, ATP5F1A, UQCRFS1, SFT2D1, H2AC18, PARK7, IFI6, RPS5, SNRPD2, RPL6, NFE2, BASP1, TIMP1, MSRB1, MMADHC, EIF2AK2, ANXA1,
RGS18, SUZ12, PSMB1, PCMT1, LY6E, COX5B, TMBIM4, COX7C, SNRPG, SLIRP, RPS15A, PGS1, SEPTIN5, FGR, DUSP5, SEC61B, ZDHHC19, EIF4A1, JCHAIN, GP9, MCEMP1, RPL27, IFNGR1, NRGN, CAMP,
RPS10, RGS19, DAD1, COX8A, DEFA1, LDHA, ATP5F1B, RPS9, RPL39, COMMD3, ABCA1, CNIH4, LCN2, LILRA5, P4HB, TPST2, TAP1, PSMB3, IFITM1, TLR5, PGD, S100A12, TENT5C, RAB5IF, H4C3,
RPN1, PRR13, PSMA5, CYBA, MYL12B, RPL41, QPCT, RPS6, IFIT3, RPS29, ISG15, TMEM258, MMP9, SLC16A3, BCL6, EMC7, RPL17, TMSB10, IFIT2, ASAP1, TMCO1, MANF, CKLF, VAMP5, VDAC3,
TIMM10, RPL21, FCER1G, RPS25, SELL, RAB10, CEBPD, IGLL1, ATP6V1G1, SERPINB1, RPS27A, TMED10P1, PRDX5, TRIM22, PRDX4, CHCHD2, HLA-H, FLOT2, ATP5PO, GNAS, SRGN, SAT1, TUBB1, FPR1, LYRM1,
CAPZA2, BRI3, LY96, S100P, TBCA, PROK2, NOP10, TNFSF10, PSMB6, PGRMC1, ARHGDIB, ALOX5AP, IFITM2, LSM1, JTB, TMEM256, SSR4, ADM, TXNDC17, COX17, RPS17, PLBD1, SH3GLB1, SPCS1, RPS11,
GCA, OSCAR, SCO2, FAU, RPL36AL, MX1, RPL9, MYL12A, CAP1, S100A6, DYNLL1, IL10RB, XBP1, FKBP11, ITM2C, FOLR3, MIF, SDF2L1, MYL6, YWHAH, PSMA6, SEC61G, ATP5F1EP2, NDUFB8, HEXB,
CD14, HCP5, PTEN, MZB1, NT5C3A, RPLP0, H2BC12, AQP9, HSP90B1, IL18R1, TMX1, NDUFB3, KDELR2, PRDX1, SLC2A3, RPL30, NDUFS5, RPL35A, GMFG, HINT1, EIF4A2, MDH2, SRSF9, CYP1B1, GLRX,
COX6A1, HMGB2, H1-2, IL18RAP, ROMO1, STOML2, DNAJB11, ATP5PF, TNFSF13B, FTL, NDUFA1, NOL7, SOD2, NDUFV2, GYG1, HLA-B, NFKBIA, HERC5, UBE2J1, H2BC5, FRAT2, GSTO1, UQCRHL, TUBA1B, DEFA3,
CEBPB, ATP6V0E1, RPL24, DEFA1B, IFI44, COX6B1, TXN, LGALS1, CLIC1, IFI35, RPL26, VNN2, IFI27, GPX1, IFITM3, TYROBP, CCND3, ADCY3, PLAC8, CKAP4, STAT1, UQCRH, RPSA, TRIB1, COX7A2,
LYN, POMP, IFNGR2, H2AC20, H2AZ1, LCP1, RPL31, UQCRQ, MARCKS, GLIPR2, RPL13AP3, H2BC21, CST7, GAPDH

Down-regulated or lower (336):
TESC SLC15A3 HSPA1A HBG1 SLC16A12 CD8A RPS19 LILRA2 UBXN6 IRF1 SLC7A5P2 C9orf78 INIP CST3 MAPKAPK3 SSH2 GJC1 RAX2 PNPT1 RPL15 LRRC74BNL CD2 DEDD2 IQGAP1 FGD3
HLA-G DPEP2 IL17RD FKTN ACSL1 GSTP1 SH3BGRL3 FARSB MKRN1 DAZAP2 TMSB4X EVL LPXN MIGA1 ZNF14 HBD MYADM ALPP GGA1 FXYD5 TGFBR3 HAGH SGK1 KPNB1 SHCBP1
WAS FGL2 GNLY SHROOM4 PSMB10 GZMB ASCC2 RPL37A ARHGEF3 MCMDC2 CSF3R NOP53 YRDC NCOA4 VIM ZNF682 IFT38 RPL18A HLA-DRA RPLP1 LASP1 MFNG AHSP RPS4X BLZF1
CFL1 HBG2 CNN2 DTWD2 KLF2 CD7 TMEM267 FNBP1 FCGRT YBX3 ZFP36L1 IL13RA1 RNA28S5 LIME1 GYPC HSD17B7 RNASET2 EMP3 EEF1G VPS51 DMC1 CD6 CFD ETS1 TMEM17
EEF2 RPS2 CSNK1G2 PI3 PPP1R18 HLA-E UBB CD74 ITPK1-AS1 ORC6 AKR1D1 GNS IL18 GVINP1 FBXO7 ZNF486 SPRYD3 OCIAD1 CD247 RPS26P11 MAGT1 RPL18 BCYRN1 RN7SL1 GIMAP4
CRCP LILRB3 RPL38 PCBP1 HLA-DPA1 CPVL TGOLN2 RGS2 TCAF2 FKBP14 TOMM7 GZMH RPL5 PPT1 PDE4C SLC44A2 FCMR HAUS2 HBB XPNPEP3 PSAP BTG1 SPOCK2 LAIR1 DDX5
AHR KLRB1 HYPK STK4 DAPP1 ICAM3 FCGR3B ARHGEF18 SUN2 GNAI2 NDE1 CD81 ATP6V1B2 DMTN YPEL3 EIF3K YWHAB LYZ AMY1C JUND GNB1 LTB EPN1 SSTR2 LYL1
AP1S2 UBA52 LRP10 ROCK2 PRXL2A TXNIP BLVRB DCAF12 MARF1 RPLP2 DPYSL2 UBXN1 SLC25A39 ALAS2 ZNF430 ARHGEF2 VPS37C CCL5 GSPT1 ALDH9A1 MBD4 ZNF223 CD93 RPS3 IGF2R
PABPC1 F2R PCBP2 CORO1A SEPTIN9 TMBIM6 ZNF69 HACD4 TGFBI H3-3A CARM1 RHOG CTDSP2 RPL11 CFAP418 GPSM3 GUCD1 CD68 TAGLN2 MXD4 ADGRE3 SNCA R3HDM4 HBQ1 RXRA
SLC44A4 RPS12 S100A8 PRKCH CX3CR1 LOC729603 S100A11 MIMS2 CSF1R SIDT2 FTH1P3 EIF1 TMEM154 HCLS1 ACTB MSH3 ADAP1 CCR6 PLSCR3 ZNF549 PDCD4 TUBA1A SMAP2 EIF3F ATP6AP2
RPL19 PRF1 S100A9 STRADB RPL27A NUBPL IL10 MSN CRIP1 ITIH5 SARAF IL2RB NPC2 IL7R TPRG1L RUNX3 MCM8 RPS16 GABPB2 DNAJC28 YBX1 ZNF786 HBA2 RHOA LILRB1
MYH9 RPS15 RPS13 FCN1 HBM CREB1 OAZ1 CTSS DPYSL5 DOCK2 FAM177A1 CTSB EPB42 EID2B RPL23 RACK1 HCST GUK1 METTL21A PPM1F PTMA CSF2RA CYTH4 RPL23AP64 TCAF1
TNFRSF14 USP49 IKZF1 RPS28 PFN1 EIF3L SORL1 RASAL3 SIRPA RPL7L1 HLA-DMB PDSS2 VCAN ADIPOR1 BTF3 S100A10 EIF4B PIP4K2A ARPC5 B2M HSPA8 ADGRE5 RPS20 ARPC3 FGFBP2
RPS26 BCL2L1 H3P6 VCF1 PTBP3 NKG7 RAB5B JAML GLRX5 RPL3 ESYT2

Gene set: influenza virus_human_whole blood_GDS3919_microbe:45
Study: GDS3919
